Organism: Homo sapiens
Source: Enrichr library LINCS L1000 Chem Pert
Set type: genes differentially expressed after treatment with a drug or compound
Resource: https://clue.io/

Up-regulated or higher (14):
KDR, DDB1, EZR, PAGR1, ITGB2, ZNF10, CEP104, PRPF18, CLEC16A, ADAP1, SMNDC1, CDX1, FERMT2, HHLA1

Down-regulated or lower (30):
- ABCA2 (ATP binding cassette subfamily A member 2)
- ACAT2 (acetyl-CoA acetyltransferase 2)
- ALDH3B1 (aldehyde dehydrogenase 3 family member B1)
- ARFIP2 (ARF interacting protein 2)
- BTD (biotinidase)
- CASP2 (caspase 2)
- CEP97 (centrosomal protein 97)
- CFLAR (CASP8 and FADD like apoptosis regulator)
- CHEK1 (checkpoint kinase 1)
- CSTF1 (cleavage stimulation factor subunit 1)
- CTAG2 (cancer/testis antigen 2)
- DLEC1 (DLEC1 cilia and flagella associated protein)
- DUSP4 (dual specificity phosphatase 4)
- DYRK1B (dual specificity tyrosine phosphorylation regulated kinase 1B)
- EFNB1 (ephrin B1)
- EPB41L1 (erythrocyte membrane protein band 4.1 like 1)
- ETS2 (ETS proto-oncogene 2, transcription factor)
- FCAR (Fc alpha receptor)
- FNBP1 (formin binding protein 1)
- GFI1B (growth factor independent 1B transcriptional repressor)
- KRT5 (keratin 5)
- MTCL1 (microtubule crosslinking factor 1)
- NFE2L2 (NFE2 like bZIP transcription factor 2)
- PAK4 (p21 (RAC1) activated kinase 4)
- PDE4DIP (phosphodiesterase 4D interacting protein)
- PIN1 (peptidylprolyl cis/trans isomerase, NIMA-interacting 1)
- PRKCI (protein kinase C iota)
- RRN3 (RNA polymerase I transcription factor RRN3)
- TRAPPC11 (trafficking protein particle complex subunit 11)
- WWOX (WW domain containing oxidoreductase)

Gene list: CPC013 MCF7 24H-BRD-K68191783-10.0
